# BRD-K76401790_JNK-IN-5A_A375_24_h_1.11_um

Organism: Homo sapiens
Source: Harmonizome dataset LINCS L1000 CMAP Signatures of Differentially Expressed Genes for Small Molecules
Set type: small molecule perturbation
Association: gene-small molecule associations by differential expression of gene following small molecule perturbation
Measurement: gene expression by L1000 assay

Increased expression (67):
1060P11.3, ACKR3, ADRB2, AREG, ARL4A, ASS1, ATF3, BTG3, CCN1, CD55, CDKN1A, CEBPG, CLGN, CLTB, CTSG, DUSP2, EGR1, EGR3, FHL2, FOSL1, GADD45A, GALNT3, GSPT1, H1-2, H2AC6,
H2BC12, H2BC12L, H2BC5, H2BC6, H2BC7, H2BC8, H2BC9, HBEGF, HMOX1, HSPA4L, IER5, IFRD1, IGHD, IGKC, KLHL21, LAPTM4B, MAPK1IP1L, MT1E, MT1H, MYC, NR4A3, ODC1, OLFM4, PAWR, PLAC8,
PMAIP1, REXO2, RGS2, SCGB1D2, SERPINB2, SERPINB5, SESN1, SLC19A2, SLC30A1, SLC7A1, SOX9, TARP, TFF1, TFF3, XK, ZNHIT6, ZW10

Decreased expression (93):
PPIC, AQP3, ACOX2, HMGA2, PGM1, CDK1, AGTR1, BIN1, SPTSSA, TF, PDGFRA, TRIB2, NDN, IDH1, MLLT11, ABHD2, WNT5A, KCNS3, QPCT, ATXN1, MPZL2, DPYSL3, PRUNE2, PACSIN2, RGL1,
DAB2, ERBB3, TM4SF1, EPHX1, HSPA1A, LPAR1, SEL1L3, LAMB1, UBE2A, BCL6, CFI, MDH1, FXYD3, CES1, ANGPT1, SLC47A1, SHB, DHRS3, GATM, GLRX, CD58, SPRR3, DMBT1, C1RL, PRDX2,
AKR1B10, TNFAIP6, CYBA, ACTA1, GSTT1, CDH2, TGFBI, AKR1C2, TMED10, CXCL14, ASPH, VCAM1, FZD7, ETV1, NES, SPARC, PAPSS2, BPIFA1, NPY, SERPINE2, NUSAP1, CEMIP2, ALDH3A2, CD9, AKR1C3,
TCN1, WWTR1, TOP2A, OXA1L, SYT1, TMEM100, C3, TIMP3, KCNMA1, CLDN10, PLIN2, WFDC2, STATH, SCAND1, ALDH1A1, SERPINA3, SLC1A1, KANK1
